Organism: Homo sapiens
Source: Enrichr library LINCS L1000 Chem Pert Consensus Sigs
Set type: genes differentially expressed after treatment with a drug or compound
Resource: https://maayanlab.cloud/sigcom-lincs/#/Download

Up-regulated or higher (248):
ABCA3, ABCC3, ACSL1, ADCY1, ADGRL2, AGTR1, AHNAK2, AHR, AKAP7, ANOS1, ANXA1, APOC2, APOH, AQP1, ARG1, ARHGAP29, ARPC1B, ATP1A2, AZGP1, AZU1, BAX, BGN, BST2, C1QBP, C4BPA,
C7, CAMK2N1, CASP2, CAV2, CCDC85B, CCDC92, CD151, CD36, CDCA4, CDH2, CDH6, CELSR2, CHRDL1, CLIC3, CNOT4, CPA4, CPS1, CTSG, CX3CR1, CXCL12, CYTL1, DBN1, DEGS1, DERA, DKK1,
DKK3, DLX2, DMD, DNAJA3, DOK5, DSC1, DVL1, EEF1D, EFNA1, EFNB2, EFNB3, EIF3F, EIF5A, ELANE, ENC1, EPHA3, ERAP2, ERG, F2R, FABP7, FANCL, FBXO11, FGA, FGF1, FGL1,
FKBP10, FLRT3, GALNT11, GGCT, GGT1, GLRB, GNAI1, GPM6A, GPM6B, GPX1, HAL, HIP1, HOMER3, HSD17B11, IFRD2, IGF2BP3, IGFBP1, IGSF3, IL1RAP, INAVA, IPO7, ITGA2B, ITGB3, ITGB4, ITIH2,
ITPRID2, JAG2, KANK2, KCND3, KDM5D, KLK2, KLK3, KLK6, KRT17, KRT7, LAPTM4B, LGALS3BP, LMNA, LPL, LSM5, LTBP1, LYPD1, MACF1, MAFB, MAMLD1, MARCKS, MATN2, MCAM, MCM4, MET,
MGLL, MGP, MINDY1, MMP7, MPO, MSLN, MT1E, MT1M, MYBPC1, MYH10, MYH9, NAV2, NBPF10, NFAT5, NFATC3, NFIB, NINJ2, NNMT, NOTCH2, NOTCH2NLA, NPDC1, NPIPB3, NPM3, NPY, NR2F1,
NR2F2, NRGN, NT5DC2, NUP62, NUTF2, NVL, ORM1, PADI2, PALMD, PCYOX1, PDAP1, PDE9A, PDGFA, PDGFC, PDIA3, PDLIM2, PER3, PIEZO2, PIK3C2B, PLAT, PLSCR3, PNMA2, POLE2, PON2, PPBP,
PPP3R1, PRKCA, PRKDC, PRMT2, PRR7, PRSS21, PRTN3, PSMD2, PSTPIP2, PTP4A3, PTX3, PUF60, PUS7, RAB40B, RASA4, RBM34, RELN, RGS4, RHOC, RNASE2, RNASE3, RNF128, RNF167, RPS17, RRM1,
RUNX1, S100A6, SCAF4, SCRIB, SCUBE2, SERPINA1, SERPING1, SETD6, SFTPA2, SFTPB, SFTPC, SIDT2, SLC19A1, SLC34A2, SLC75A1, SLIT2, SLPI, SORBS1, SPARC, SPIN1, SRC, SRPX, ST3GAL5, STUB1, TACSTD2,
TAF15, TCN1, THBS1, TIAM1, TM4SF1, TM7SF3, TMEM100, TNC, TNFSF10, TNNT1, TRIP6, TSPAN4, TSPO, TYROBP, TYRP1, VCAN, VNN1, VPS28, VWF, WWTR1, YBX3, ZNF512B, ZW10

Down-regulated or lower (248):
SNRPB, CD8A, RBM47, SCN3A, EVI2A, ATP6V1D, CD40, ATF3, TNFRSF21, WLS, DUOX2, ZDHHC13, GPNMB, HILPDA, RNASE6, TNFAIP8, SLC38A1, ZFPM2, ATF4, SOCS1, RAB9A, AVPI1, UAP1, PLEKHM1, PYCR1,
SSX1, DIPK1A, LAMP3, ABL1, RGS16, GATA6, GAL, DUSP5, SPA17, UBA1, ARG2, ALDH2, PROM1, DNALI1, PPP1R15A, CALB1, DDIT3, LHFPL2, GOT1, DEFA5, CXCL5, BSG, CA8, ENPP2, DCN,
MAGEA3, AHSA1, ADA2, CLCA4, FAR2, CHORDC1, TSPAN8, SMCO4, ZNF586, MMP12, MOSPD1, ARHGEF3, DNAJB9, PLA2G2A, GSTZ1, IFT122, RAB33A, PAN2, MYO1D, CXCL9, CTSK, PVALB, ZNF165, LSP1, CD1E,
BANP, PI3, CDKN1A, ABHD4, PDE4DIP, CREM, PFKP, MAGEA12, LIMA1, CCDC86, CLGN, ST18, KRT18, SLC38A2, ADAMDEC1, FUCA1, GSTA1, AP3S1, LCP1, IL1R1, SPRED2, TCTA, IMPA1, PLA2G4A, WDTC1,
MOCOS, ATP5F1B, TNFAIP6, HSPA2, HSPH1, TNFAIP3, GNA15, SLC46A3, ASRGL1, BEX4, PAPSS2, CEACAM5, CDC20, TCEAL9, HMG20B, SDCBP, TIPARP, KRT13, CHAC1, PLXNC1, SLC19A2, DRC9, HERPUD1, LCK, EFCAB11,
COL6A1, CEP57, CYTIP, PGAM1, CTH, TMEM135, SERP1, INSM1, GULP1, DDIT4, LPAR1, PEG10, STC1, KYNU, CSTA, FAM117A, ADM, CD99, ISG20, IQGAP2, ASNS, EZR, SH3TC1, FKBP11, CCL5,
CARMIL1, ALDH1A1, SYT1, GEM, COG2, SLC6A8, SEC14L1, HSPA8, HMGB3, REG1A, SH3BP4, IDO1, SLC7A7, SIAH2, CD52, GRK5, TXNRD1, CDC34, HMGCR, CHGB, CSRP2, MREG, SCML1, DDX3X, IPO13,
COL6A2, IGFBP6, FUT9, B3GNT2, CDR2, SF3A2, SLC12A2, CST1, PMM2, GREM1, CD3D, NIT1, PTGS2, MAGEA6, LTB, ANK2, PLVAP, FBXO21, IL32, IL1R2, MID1IP1, PLCB1, MYCL, TUBB2A, HPGD,
GCH1, FNBP1, GALNT12, RHOH, RAB17, SLC7A11, HMOX1, JCHAIN, TOX, LY96, POU2AF1, DHRS2, MZB1, CXCL13, AKAP17A, CYB5R4, TMEM51, TMEM176B, INSIG1, DSTN, GDF15, SPINT2, SPRR3, VEZF1, HMGCS2,
MSX1, CLDND1, STAM, NAXD, IFT20, FBLN1, ANKRD49, HSP90AA1, PAPOLA, LGALS8, FABP6, PWP1, TNFRSF17, PMP22, NSFL1C, SHTN1, PITX1, MAGEA4, TPM4, PELO, CLIC2, IRF4, SELENBP1

Gene set: PNU-120596
